# BRD-K02708799_GSK-1059615_HA1E_24_h_0.12_um

Organism: Homo sapiens
Source: Harmonizome dataset LINCS L1000 CMAP Signatures of Differentially Expressed Genes for Small Molecules
Set type: small molecule perturbation
Association: gene-small molecule associations by differential expression of gene following small molecule perturbation
Measurement: gene expression by L1000 assay

Increased expression (130):
- ZNF331 (zinc finger protein 331)
- FAP (fibroblast activation protein alpha)
- SOCS2 (suppressor of cytokine signaling 2)
- P4HTM (prolyl 4-hydroxylase, transmembrane)
- MYO6 (myosin VI)
- ATP9A (ATPase phospholipid transporting 9A)
- ETV1 (ETS variant transcription factor 1)
- CYP1B1 (cytochrome P450 family 1 subfamily B member 1)
- PERP (p53 apoptosis effector related to PMP22)
- RGS5 (regulator of G protein signaling 5)
- BGN (biglycan)
- SFN (stratifin)
- PDPN (podoplanin)
- DEPP1 (DEPP autophagy regulator 1)
- C2CD5 (C2 calcium dependent domain containing 5)
- BCL3 (BCL3 transcription coactivator)
- PON3 (paraoxonase 3)
- PLSCR3 (phospholipid scramblase 3)
- PHIP (PHIP subunit of CUL4-Ring ligase complex)
- HSPA2 (heat shock protein family A (Hsp70) member 2)
- CXADR (CXADR cell adhesion molecule)
- ADIPOQ (adiponectin, C1Q and collagen domain containing)
- HDAC6 (histone deacetylase 6)
- ABCA1 (ATP binding cassette subfamily A member 1)
- HSD17B2 (hydroxysteroid 17-beta dehydrogenase 2)
- FABP4 (fatty acid binding protein 4)
- LXN (latexin)
- MXRA5 (matrix remodeling associated 5)
- DKK1 (dickkopf Wnt signaling pathway inhibitor 1)
- AKR1B10 (aldo-keto reductase family 1 member B10)
- CHAC1 (ChaC glutathione specific gamma-glutamylcyclotransferase 1)
- LIG1 (DNA ligase 1)
- RPS6KA5 (ribosomal protein S6 kinase A5)
- TPP1 (tripeptidyl peptidase 1)
- STAT4 (signal transducer and activator of transcription 4)
- DNPH1 (2'-deoxynucleoside 5'-phosphate N-hydrolase 1)
- COMP (cartilage oligomeric matrix protein)
- BEX3 (brain expressed X-linked 3)
- NR4A2 (nuclear receptor subfamily 4 group A member 2)
- ROBO1 (roundabout guidance receptor 1)
- ITGBL1 (integrin subunit beta like 1)
- CDKN1A (cyclin dependent kinase inhibitor 1A)
- ALCAM (activated leukocyte cell adhesion molecule)
- GAS6 (growth arrest specific 6)
- SWAP70 (switching B cell complex subunit SWAP70)
- CPS1 (carbamoyl-phosphate synthase 1)
- DLK1 (delta like non-canonical Notch ligand 1)
- GNLY (granulysin)
- PDGFD (platelet derived growth factor D)
- TCIM (transcriptional and immune response regulator)
- ABHD4 (abhydrolase domain containing 4, N-acyl phospholipase B)
- TTC3 (tetratricopeptide repeat domain 3)
- POSTN (periostin)
- COL5A2 (collagen type V alpha 2 chain)
- ST3GAL5 (ST3 beta-galactoside alpha-2,3-sialyltransferase 5)
- SPRED2 (sprouty related EVH1 domain containing 2)
- CAMK2N1 (calcium/calmodulin dependent protein kinase II inhibitor 1)
- SFRP4 (secreted frizzled related protein 4)
- 1060P11.3
- CCNB1 (cyclin B1)
- SOX4 (SRY-box transcription factor 4)
- ID1 (inhibitor of DNA binding 1)
- CASP1 (caspase 1)
- WDTC1 (WD and tetratricopeptide repeats 1)
- ACKR3 (atypical chemokine receptor 3)
- GREM1 (gremlin 1, DAN family BMP antagonist)
- PIGB (phosphatidylinositol glycan anchor biosynthesis class B)
- COL8A2 (collagen type VIII alpha 2 chain)
- TGFBR2 (transforming growth factor beta receptor 2)
- CLEC2B (C-type lectin domain family 2 member B)
- PECR (peroxisomal trans-2-enoyl-CoA reductase)
- IRS2 (insulin receptor substrate 2)
- INSM1 (INSM transcriptional repressor 1)
- KRT7 (keratin 7)
- YBX3 (Y-box binding protein 3)
- FBLN1 (fibulin 1)
- CD55 (CD55 molecule (Cromer blood group))
- OLFM1 (olfactomedin 1)
- GAS1 (growth arrest specific 1)
- AQP3 (aquaporin 3 (Gill blood group))
- HOXA5 (homeobox A5)
- ASPN (asporin)
- THBS1 (thrombospondin 1)
- TNFSF10 (TNF superfamily member 10)
- ARHGAP32 (Rho GTPase activating protein 32)
- XIST (X inactive specific transcript)
- CSNK1A1 (casein kinase 1 alpha 1)
- PDCD4 (programmed cell death 4)
- PPIC (peptidylprolyl isomerase C)
- ADGRG6 (adhesion G protein-coupled receptor G6)
- HEY1 (hes related family bHLH transcription factor with YRPW motif 1)
- SIK1 (salt inducible kinase 1)
- COL10A1 (collagen type X alpha 1 chain)
- LIMS1 (LIM zinc finger domain containing 1)
- CYTH1 (cytohesin 1)
- CD9 (CD9 molecule)
- GALC (galactosylceramidase)
- STON1 (stonin 1)
- RBP1 (retinol binding protein 1)
- WASF3 (WASP family member 3)
- INHBA (inhibin subunit beta A)
- RHOBTB3 (Rho related BTB domain containing 3)
- ZNF91 (zinc finger protein 91)
- CEACAM6 (CEA cell adhesion molecule 6)
- GUCY1A1 (guanylate cyclase 1 soluble subunit alpha 1)
- COL15A1 (collagen type XV alpha 1 chain)
- COL11A1 (collagen type XI alpha 1 chain)
- AMIGO2 (adhesion molecule with Ig like domain 2)
- IQGAP1 (IQ motif containing GTPase activating protein 1)
- PBX1 (PBX homeobox 1)
- DHRS3 (dehydrogenase/reductase 3)
- MARCKS (myristoylated alanine rich protein kinase C substrate)
- FBN2 (fibrillin 2)
- GSN (gelsolin)
- MMP11 (matrix metallopeptidase 11)
- MEIS1 (Meis homeobox 1)
- DNAJB6 (DnaJ heat shock protein family (Hsp40) member B6)
- MEIS2 (Meis homeobox 2)
- IFRD2 (interferon related developmental regulator 2)
- MFAP2 (microfibril associated protein 2)
- RUNX1T1 (RUNX1 partner transcriptional co-repressor 1)
- SULF1 (sulfatase 1)
- AHNAK2 (AHNAK nucleoprotein 2)
- AHR (aryl hydrocarbon receptor)
- PIP (prolactin induced protein)
- F2R (coagulation factor II thrombin receptor)
- GDF15 (growth differentiation factor 15)
- LRRC15 (leucine rich repeat containing 15)
- PLXNC1 (plexin C1)
- SPINT2 (serine peptidase inhibitor, Kunitz type 2)

Decreased expression (154):
LCN2 CA2 ACKR1 IGL SERPINA3 SLC2A3 LPIN1 INSIG1 FABP5 EAF2 ACOT9 TFRC SPAG4 GYG1 PTGDS HPRT1 LTF HSPB8 HSPA6 TENT4A CXCL6 SORBS2 AGPAT5 ZNF22 ALOX5
PLPP3 FOXF1 FCGBP PDGFRA CXCL8 HMOX1 MAPKAPK5 PSMD12 IGFBP4 PDAP1 NDRG1 PGAM1 F2RL1 IL1R2 ACTG2 FAM162A ENG HK1 NRN1 ITPR1 CD58 NID2 ASNS PGK1 NPR3
RNASET2 ANK2 ODC1 ZNF274 DNAJB1 SLC2A1 JUN RDH11 TACSTD2 CAPN6 IGFBP2 DDIT4 JCHAIN CD47 ATP2B4 CHPT1 NTRK2 PEA15 G0S2 KLF4 PKM ALDOC HMGCS1 PCOLCE2 BCHE
DMTF1 COX11 GEM NIBAN1 PNP LMO4 HILPDA AK4 LEF1 PFKP SMYD2 BIN1 NRIP1 CYTL1 TF LOX S100A8 PSMB8 PAX8 CADM1 HIGD1A SRGN CCDC86 COL9A3 EPHA3
SMS ZBTB35 BASP1 MATN2 CCND2 ADM SAP30 PPL MTHFD2 BNIP3 GPX3 ADAMTS1 ITM2A PIK3R1 HK2 CORO1C SHC1 CYP3A5 NRCAM STC2 C7 NREP CLU JPT1 P4HA1
STC1 IGFBP3 PCCB PCDH9 LCP1 EIF4G1 CD24 COXFA4L2 CRYAB SCGB2A2 LOC100505650 EDNRB PGM1 S100A6 CKAP4 TM4SF1 PROM1 EGLN3 CHRDL1 GPI IGF1 SCRG1 KRT15 S100A9 UQCRFS1
ZMYM2 MFAP4 CFD SLC16A3
